Organism: Homo sapiens
Source: Enrichr library L1000 Kinase and GPCR Perturbations
Set type: genes differentially expressed after knockdown, knockout, mutation or overexpression of the named gene
Resource: https://clue.io/

Up-regulated or higher (300):
ZNF343, ZNF224, ZNF44, PDHA1, ACADVL, TIAL1, IL17A, ROS1, KHDC4, DR1, LONRF3, PPARD, CDK13, PSMA5, KIF25-AS1, ZNF549, IQCK, PCYT1B, XPNPEP1, ATG16L1, SSTR1, KCTD13, CCDC33, PRO2964, KLHL3,
KRTAP4-7, FOXD2, RAB40A, SCAND2P, TCTA, CDADC1, RRN3P1, XIST, LOC100287483, TAS2R9, FOXA2, ASMT, PDXDC1, AGRP, HOXB8, CSF2, FAM215A, DDX47, CXXC4, SSX3, AHCTF1, LOC400084, GPR32, KRT35, ZC3H14,
CDKL5, HNMT, RAD51AP1, PEF1, REPS1, IFNA6, USP2, AMELY, L3MBTL1, TBX10, CDKN2D, RIT2, RREB1, BBS9, DPY19L1P1, NRDE2, POLR2A, LAMA1, RAB14, BAIAP2, GH2, RNF8, LOC257152, RFC1, RFTN1,
DCAF13, BTC, HABP4, KCND1, SIX6, PIK3C3, SLITRK2, BTG4, ASIP, PCNX2, DCAF1, CIRSR, ULK4, OR2H2, PI4K2A, TNP2, STK10, PIGA, KCNJ12, ERC2-IT1, GRIK4, GOSR1, PIKFYVE, LCMT2, HCRTR1,
CRX, RAB9BP1, SNX1, GOSR2, NPAS3, POFUT2, LOC100130741, MTRF1L, FOXO4, PPY2P, MCF2, EDDM3A, WIF1, CSN1S1, FAM204A, SYN3, MMP20, EVI5, SMARCAL1, TCL6, CFAP44, ARL4D, FRS3, H4C7, PHF8,
ZNF391, QTGAL, ZNF222, TTC21B, TRPC3, SDHB, RXFP3, SYDE1, MPL, ALPG, KRTAP1-3, CACNG5, RGS9, WRNIP1, GP6, TNPO2, CCN1, ZZEF1, VPS39, ADRA1A, FAM120C, LOC57399, GP5, OCRL, CD28,
MUSK, MAPK13, COL13A1, TIMP1, CHIA, KCNH1, MAGEC2, SRSF11, EXOC2, NDUFAF5, SSX5, MEPE, FOXL1, SP2, RBMXL2, PFN1, CACNB4, UBR2, CFAP43, NUP133, TNKS, UROD, LY6G6E, RPS2P45, ADGRB3,
DDR1-DT, PADI4, NIPAL3, EDRF1, CSTA, MKRN1, CMKLR2, LILRP2, PACC1, PSMD2, RND3, PRKN, SYT5, RPUSD2, PLEKHH3, SMC1A, ZIC4, ZNF16, NOVA2, TAOK3, INSL6, BRS3, WSCD2, FBXW4P1, PHTF1,
SP3P, RGS7, GYS1, WNT1, SLC24A1, HES2, PXDN, SEC14L4, SMG7-AS1, EZH1, TMEM212, PPP6R1, ZNF696, LRRN2, RAB11FIP1, ZNF154, C22orf46P, GLRA1, OR3A1, MAGEB4, MAP2K5, SLC49A3, GPX5, FLJ20712, BTN2A1,
FLJ13224, TRMT9B, SCN11A, PACRG, SLC25A42, MUC1, RWDD3, ZNF493, OSBPL10, ZNF10, LOC145678, RFX3, AMOT, GTF3C5, LRRTM4, ATF6, NMT1, PDZRN4, PIK3R4, THRA, PPP4R4, UBE2O, HTR7P1, WWP2, GPR22,
ZXDB, SENP5, BAG5, NEU2, USP29, OGT, MAMLD1, ACKR2, ADAMTS6, IST1, NR2C2, HEXIM1, ADGRE1, TFPT, ADGRF1, ALDOAP2, NAG18, EDA, ETNK2, ARFGEF2, CCN2, HTR6, CFAP46, HTR7, MTCH1,
CRYBB2P1, PCDHA5, BTN2A2, PROS1, SARDH, ASMTL-AS1, PHF20L1, ZBTB7A, PSG11, WAPL, AGTR2, MADD, ZC3H7B, STAMBPL1, ADAM18, CTAGE11P, MAP1A, PRDM16, ZFAND3, MYLK3, ID2B, DNAJA3, BAK1, RMND5A, POU3F1

Down-regulated or lower (300):
PIGO, ZNF358, MPST, DHODH, GJD2, SUZ12, SEC22A, KIF5A, CEP164, POLR1F, OSBPL7, TOP3A, PLXNB1, SLC11A1, TELO2, CYTH3, PATZ1, P2RY6, PFKFB1, VARS1, ADPRH, RASSF8, H6PD, BIN3-IT1, SNX29,
MVK, DARS2, CNTLN, NAGLU, DRD4, GDF15, CYP2D6, DUX1, TMEM209, ROM1, RPL7, CLDN9, CDKN2A-AS1, PCNX1, IKZF2, STAMBP, POLR1E, RAX, GPRIN2, TSHZ2, CFAP410, AIF1, SPTLC2, PRORP, EEA1,
APBA1, GPR45, MAL, ZBTB5, IFNA21, TRGV5, GIN1, MOB1A, ENSA, THTPA, NFKB2, PMS2P3, TBR1, CCKAR, NT5M, SP1, FGF16, CCT8L2, RUNX2, STAM2, PDE6G, GRTP1, ZNF747, TAF6L, GEMIN2,
SHBG, ESRRA, CABP1, CPLX2, BMP10, A4GALT, SMAD6, EIF4EBP2, DRICH1, WDR62, NRP2, ZNF35, DENND4C, IQGAP1, REG1CP, YY2, RTEL1, CAMK2A, GCGR, MCM3AP, CIB2, LOC730227, SLC6A5, PIGF, PSMB5,
NPPB, ARMC9, PLD2, SLC9A3, NPR2, HIPK3, PLK4, HECW1, IGHG1, PKMYT1, KLK15, RPS14, CRHR1, PLEKHG3, C8A, DUS4L, H2AC4, TRD, PYGL, RECQL5, CFAP70, NRL, C14orf93, NEUROD4, IKBKB,
KIR2DS1, TTC9, CBL, CD80, TMLHE, PRDM5, SHMT1, CLTA, TPT1, UNC5C, ARR3, NENF, MASP1, KDM8, NUDT7, ARK2N, DENND1C, RPL18, SPIDR, STRN3, MASP2, SEMA4F, PROP1, PVT1, IFT122,
OR7C2, DNM1, AMBRA1, CGGBP1, GPR157, PADI1, HTR1D, KIF24, FAM149B1, DNAH2, SMO, DISC1, LOC100131532, PCBD1, PAFAH1B2, CETN1, GGA2, UBE2D1, ALG12, LGALS13, COLQ, RNPEPL1, DUS2, CCDC9, PIK3R5,
TMEM51, RPL23AP53, LOC80054, NEURL1, CCDC57, MTERF4, USP32, GRIN1, ACADS, GPR173, CROCC, SETDB1, IDUA, LNPEP, LMX1B, THRB, OR1D2, AMHR2, MAP3K19, SLC19A1, PEX13, AQP6, RBPJL, TBX6, SLC66A1,
DNAJC4, GLP1R, C6orf15, MKS1, CYP7B1, BRCA2, PDIA2, RGR, MRTFA, OR12D3, DALRD3, RHO, ATP6V1D, IDI2-AS1, RPS3A, COX10, THAP11, ADAM20, RAB3D, JPH2, PSG1, DNAJB12, LOC100506571, ARL8B, TMEM161A,
PIDD1, HDAC6, LILRB1, DRC4, KCNJ5, TPPP, NOS1, GPR132, TAAR5, KLK13, TPM1, AVPR1B, ERBB3, SLC39A2, LEPR, SRCAP, EHMT1, PLAC4, CLCN1, DGCR5, TADA2A, MYL7, PIGL, DHRS12, DTX2P1-UPK3BP1-PMS2P11,
STK3, CENPO, COL6A1, PCDHA9, ZMYND11, LOC100507284, KLHL22, INTS1, ZNF79, TRAF2, MBTPS2, CCNB1, CHRD, RMND5B, SLC5A5, USP19, INTS15, NTN1, CHRNA10, CD180, TPSD1, POU6F1, KLF8, ZNF276, YWHAH-AS1,
PSMB10, IKZF4, RPS25, ACBD4, FCN2, WNT6, NPY6RP, ZBTB7B, MYCNOS, SPN, PPFIA2, ULK2, DELE1, VIM, PDCD1, KIAA0509, PAX1, IFNB1, IFNA17, KSR1, CDK5R1, HTR3B, YIPF4, TFAP4, MED31

Gene list: TLK2 knockdown 96h HA1E
